Set: Utilizing Generated Double Nonalcoholic GSE134346 1
Species: Mus musculus
Database: Enrichr library RNAseq Automatic GEO Signatures Mouse
Study: GSE134346
Set type: genes differentially expressed between conditions of a GEO RNA-seq study

Up-regulated or higher (250):
GM20425, Apol7c, Il10ra, Fam53b, Adissp, Irf7, H2-Oa, Marchf8, Cdh1, Cdon, Ptprm, Wdfy3, Klhl22, Ptger4, Zfp219, Gja1, Igfbp7, D430041D05Rik, Eomes, Rorc, Plxdc2, Gne, Galnt18, Cbfa2t3, Mex3a,
Npas2, Cerk, Sema4b, Acyp1, Tnfrsf13b, Ankrd13b, Mef2b, Pou6f1, Cpd, Tns3, Zfp608, Arhgap31, Sh2d1b2, Acss1, Gfod1, Adgrl2, Entr1, Tle1, Myo1h, Rasgef1a, Pmepa1, Stau2, Niban2, St3gal6, Sox13,
Foxo3, Ncr1, Maf, Gpr183, Marveld1, Ptpn7, Scart2, Bcorl1, Arnt2, Slc18a2, Slc28a2b, Patj, Tiam1, Abi3bp, Ephx1, Xylt1, Flnb, Cnksr3, Adss1, Tex2, Anpep, Rab37, Zfp362, Ece1, Prr5l,
Sh3pxd2b, Pik3r5, Blk, Fbxo27, Tbc1d17, Tspan32, Ccr7, Etv5, Pdk2, Cd83, Tgtp1, Nsg2, Cldn10, Rara, Tiam2, Eng, Slc27a2, Lif, Mx2, Id3, Tal1, Cd81, Kit, Cd200, Pla2g7,
Ubqln4, Adgre5, Cxcr4, Kcnk5, Naga, Ckb, Slc37a2, Prkcd, Prnp, Tspan9, Tpsg1, Art4, Plxna1, Tmem176b, Ugt1a7c, Hmga1, P2rx4, Kif13a, Il17rc, Cd5, Epcip, Vcl, Slc2a6, Rnf216, Fam117a,
Ninj1, Tmem154, Atf5, Abhd14b, Csf2rb, Arrb1, Ifnar2, Sh2b3, Rnf144a, Bhlhe41, Igtp, Arc, Plxnd1, Kcnk10, Rftn1, Espn, Mpp1, Atp13a2, Ctnnd1, Map7, Plb1, Phf24, Snx30, Scart1, Actn2,
Pde2a, Epcam, Idi2, H2-K2, Capn5, Pogk, Rhobtb1, Slc30a2, Il17a, Il23a, Irgm2, Ranbp10, Prmt2ip, Bbc3, Foxred2, Parp8, Slc26a11, H2-Q5, Il17re, Lta, Sidt1, Basp1, Smox, Gemin4, Wwc2,
Cd300lf, Gypc, Cyth1, Synpo2, Cyp11a1, Tgfbr3, Tmem131l, Lyl1, Tec, Ntn1, St3gal2, Nfic, Rreb1, Xrcc6, Camk2n1, Glul, Apcdd1, Arl5c, Tnfrsf1b, Tesk1, Rffl, Myb, Wnt1, Gata2, Tmem132a,
Gigyf1, B3galt2, Pxdc1, Lrrc32, Dglucy, Ski, Cd72, Dennd5a, Abcg2, Zhx2, Dhrs3, Kifc3, Cnr2, Csf2rb2, H1f2, Tafa3, Sft2d2, Furin, Prickle1, Tnip1, Il1r1, Tpsb2, Sema6a, Uap1l1, Pkp2,
Igfbp5, Man1c1, Nr1d1, Itgb5, Pdia5, Zfpm1, Irs1, Tgtp2, Rxra, Sulf2, Sik1, Anxa3, Coro2b, Cyth3, Tnfsf11, Ccnd2, Pik3r2, Ccr4, Tsc22d1, H2-DMa, Dscam, Nr4a1, Trp53bp2, Zfp827, Arl4d

Down-regulated or lower (250):
Hsd17b10, Insl3, Il21r, Ccl3, Emp1, Trgv1, Klrd1, Cyp51, Serpinb1a, B4galnt4, Aurkb, A330044P14RIK, Nab1, Ms4a6c, Esm1, Gcat, Junb, Fzd10, Wnt4, Gm42785, Gem, Sema7a, Nrp1, Hsd11b1, Runx2,
Hpse, Gm42669, Kctd12, Clspn, Nsf, Otos, Cdh17, Acss3, Nkg7, Hlx, Cd8a, Ctsc, Lilrb4a, Bhlhe40, Clnk, Cd160, Zswim6, Unc13a, Ccl4, Plek, Chsy1, Ska3, Cytip, Mctp2, Gpr18,
Speer1k, Pstpip1, Icam1, Speer1g, Notch1, Fgl2, Gnptab, Batf, Itgam, Gsap, F2r, Cpa6, Arf6, Pdcd1, Rgs8, Cysltr2, Syt11, Klra1, Ldlr, Sbno2, Slc60a2c, Traf1, Bst1, Slc9a2, Pclaf,
Fgr, Pim2, Kcna4, Zfp300, Eya2, Speer1j, Sc5d, Frmd4b, Ccr5, Veph1, Sub1, Sema3d, Pkp3, Gm44578, Hopx, Rad54l, Dnajc9, Il2ra, Pik3ap1, Bcl2a1d, Hmgcr, Ctla4, Gm13722, Tagln2, Adam19,
Epsti1, Rrp1b, Klra2, Ly6a, Crot, Bard1, Gabra2, Mad2l1, Prag1, Jaml, Ube2c, Socs3, Smc1a, Speer1f, Il18rap, Pim1, Klra13-ps, Farp1, Lilrb4b, Dpy19l1, Gvin-ps4, Apol7e, Lamc2, Tuba1a, Id2,
E2f2, Phf11b, Jak3, Gpr146, Arhgap11a, E2f7, Lag3, Soat1, Rapgef6, Vim, Atp6v0d2, H2ac11, Gimap4, 2700099C18Rik, Serpinb6b, Frem2, Zbtb32, Tpm4, Gimap7, Gin1, Iqsec2, Serpinb9b, Prss55, Filip1, Pik3cb,
Ust, Abi3, Sesn3, Rrm2, Ifng, Il10, Calm1, Klrc1, Stat3, Mtfr2, Klra3, Prf1, Stom, Pglyrp2, Adgrv1, Efhd2, Sult2b1, Bcl3, P2ry14, Zc3h12d, Tbx21, Ceacam16, Zdhhc15, Gm11960, Bmal2,
Klrk1, Trav15-1-dv6-1, Nemp2, Abracl, Ap1s3, Fam20a, Zfp345, Chst11, Fam241a, Ccnb1, Pmaip1, Plscr1, Cd8b1, Pals2, Pltp, Ptpn5, Trdc, Itgax, Emb, Acadl, Kcnj8, Adamts14, Klra7, Il18r1, Pak6,
Rab11fip4, Sgk1, Gm11346, Snx9, Sell, Bend4, Styk1, Nfkbiz, Havcr2, Tacc3, Ccne1, Gzma, Adtrp, AIM1, Skap1, Evi2a, Flot1, Usp17la, Mxd1, Lime1, Plod2, Dlx6, Uevld, Elovl6, Gpsm2,
Birc5, Rnf19a, Eif4e3, Magohb, Cdk1, Cdkn2d, Cd38, Trib2, Spc24, Asf1b, Mgst2, Cdca2, Tnfsf10, Gzmb, Ptpn13, Capn6, Lmtk3, Serpine2, Neurl1b, Cldnd2, Serpinb9, Dnm3, Pld2, Gpr171, Gng2
